Set: Daptomycin_NCI-H2347
Species: Homo sapiens
Database: Harmonizome dataset Tahoe Therapeutics Tahoe 100M Perturbation Atlas
Description: Daptomycin perturbation in NCI-H2347 cell line (Tahoe Therapeutics)
Set type: drug perturbation
Association: gene-drug perturbation associations by differential expression of gene following drug perturbation
Measurement: gene expression by RNA-seq

Increased expression (100):
ITGA2 NPM1 MYH9 SAMD4A TRIO LAMC2 UBC TM4SF1 NAV2 IGFBP3 DTNA DSPP HSP90AA1 CALM2 EEF2 PARP14 SRRM2 TOP2A SEMA3B PLOD2 TPM3 CALR MAP1B MX1 P4HA1
EIF5 LPP MSN DDX60L ENO1 SLTM TXNRD1 RAB11FIP1 BNIP3L ATP2B4 CENPF FLNA SPTBN1 RPL3 RALGPS2 PLEC STAT1 MKI67 TMSB4X CCNL1 EFNA5 INPP4B TMF1 HDGF EIF2AK2
CDCP1 HERC5 AHNAK2 HUWE1 MYO5B RAD51B SP100 VEGFA HSPA8 ERRFI1 ASPH FHIT FLNB RNF213 DST FBXO32 CTSB RPS3A MACF1 DNAJC5 GPRC5A SOX4 TEAD1 EEF1A1 ADM
ARHGAP21 FMNL2 SPTAN1 EGLN1 PEA15 IFIT1 OAS3 MYO6 CTSS IFIT3 TPM4 GOLGB1 SET ADAR RPS6 CTTN IFI44L CNN3 SPATS2L PDE4D PDIA4 ITCH AKAP12 CKAP5 CD151

Decreased expression (100):
- HSPA5 (heat shock protein family A (Hsp70) member 5)
- RPL35A (ribosomal protein L35a)
- FN1 (fibronectin 1)
- TMSB10 (thymosin beta 10)
- PABPC1 (poly(A) binding protein cytoplasmic 1)
- HMGA1 (high mobility group AT-hook 1)
- ERO1A (endoplasmic reticulum oxidoreductase 1 alpha)
- RPLP1 (ribosomal protein lateral stalk subunit P1)
- PTMA (prothymosin alpha)
- LDHA (lactate dehydrogenase A)
- NDRG1 (N-myc downstream regulated 1)
- ACTG1 (actin gamma 1)
- POTEF (POTE ankyrin domain family member F)
- ANXA2 (annexin A2)
- FTL (ferritin light chain)
- TSC22D2 (TSC22 domain family member 2)
- ARID4B (AT-rich interaction domain 4B)
- RAD21 (RAD21 cohesin complex component)
- BHLHE40 (basic helix-loop-helix family member e40)
- LOC112694756 (uncharaterized LOC112694756)
- HMGB2 (high mobility group box 2)
- RPL34 (ribosomal protein L34)
- PGK1 (phosphoglycerate kinase 1)
- FNDC3B (fibronectin type III domain containing 3B)
- S100A6 (S100 calcium binding protein A6)
- RHOA (ras homolog family member A)
- SDC4 (syndecan 4)
- UBE2D3 (ubiquitin conjugating enzyme E2 D3)
- GRB10 (growth factor receptor bound protein 10)
- CD55 (CD55 molecule (Cromer blood group))
- LAMB3 (laminin subunit beta 3)
- MT2A (metallothionein 2A)
- NEK7 (NIMA related kinase 7)
- SLC38A1 (solute carrier family 38 member 1)
- RPL23 (ribosomal protein L23)
- MARCHF6 (membrane associated ring-CH-type finger 6)
- ALCAM (activated leukocyte cell adhesion molecule)
- GAPDH (glyceraldehyde-3-phosphate dehydrogenase)
- RAB1A (RAB1A, member RAS oncogene family)
- UGDH (UDP-glucose 6-dehydrogenase)
- TUBA1B (tubulin alpha 1b)
- RPL30 (ribosomal protein L30)
- TPT1 (tumor protein, translationally-controlled 1)
- RHEB (Ras homolog, mTORC1 binding)
- ZFP36L1 (ZFP36 like 1 zinc finger CCCH-type)
- RBM39 (RNA binding motif protein 39)
- HNRNPD (heterogeneous nuclear ribonucleoprotein D)
- NFKBIA (NFKB inhibitor alpha)
- RPS23 (ribosomal protein S23)
- NFKBIZ (NFKB inhibitor zeta)
- NAMPT (nicotinamide phosphoribosyltransferase)
- SLC25A36 (solute carrier family 25 member 36)
- GNB1 (G protein subunit beta 1)
- USP3 (ubiquitin specific peptidase 3)
- HIF1A (hypoxia inducible factor 1 subunit alpha)
- RPL7 (ribosomal protein L7)
- FTH1 (ferritin heavy chain 1)
- ZFAND3 (zinc finger AN1-type containing 3)
- GPBP1 (GC-rich promoter binding protein 1)
- CRABP2 (cellular retinoic acid binding protein 2)
- PUM1 (pumilio RNA binding family member 1)
- WSB1 (WD repeat and SOCS box containing 1)
- DYRK1A (dual specificity tyrosine phosphorylation regulated kinase 1A)
- TFG (trafficking from ER to golgi regulator)
- CALM1 (calmodulin 1)
- PKM (pyruvate kinase M1/2)
- MEF2A (myocyte enhancer factor 2A)
- USP15 (ubiquitin specific peptidase 15)
- RPS19 (ribosomal protein S19)
- DHX15 (DEAH-box helicase 15)
- RHOBTB3 (Rho related BTB domain containing 3)
- TUBB4B (tubulin beta 4B class IVb)
- COPB2 (coat protein complex I subunit beta 2)
- TUBB (tubulin beta class I)
- KMT2E (lysine methyltransferase 2E (inactive))
- NDFIP1 (Nedd4 family interacting protein 1)
- VEZT (vezatin, adherens junctions transmembrane protein)
- RAB7A (RAB7A, member RAS oncogene family)
- TJP1 (tight junction protein 1)
- TKT (transketolase)
- LMAN1 (lectin, mannose binding 1)
- RPS24 (ribosomal protein S24)
- PRRC1 (proline rich coiled-coil 1)
- CERT1 (ceramide transporter 1)
- GARS1 (glycyl-tRNA synthetase 1)
- GNAS (GNAS complex locus)
- H3-3B (H3.3 histone B)
- EIF3H (eukaryotic translation initiation factor 3 subunit H)
- DSCAM (DS cell adhesion molecule)
- PPP2R2A (protein phosphatase 2 regulatory subunit Balpha)
- DEK (DEK proto-oncogene)
- RPS13 (ribosomal protein S13)
- NPEPPS (aminopeptidase puromycin sensitive)
- RPL8 (ribosomal protein L8)
- RPL27A (ribosomal protein L27a)
- ARF1 (ARF GTPase 1)
- EGR1 (early growth response 1)
- RBPJ (recombination signal binding protein for immunoglobulin kappa J region)
- SMURF1 (SMAD specific E3 ubiquitin protein ligase 1)
- TBL1XR1 (TBL1X/Y related 1)
